# R-848

Organism: Homo sapiens
Source: Harmonizome dataset DeepCoverMOA Drug Mechanisms of Action
Set type: drug perturbation
Association: gene-small molecule associations by differential expression of gene following small molecule perturbation
Measurement: protein expression by mass spectrometry

High expression (100):
- OSBPL7 (oxysterol binding protein like 7)
- ALS2CL (ALS2 C-terminal like)
- DHFR (dihydrofolate reductase)
- ADGRA3 (adhesion G protein-coupled receptor A3)
- TFPI (tissue factor pathway inhibitor)
- MPV17L2 (MPV17 mitochondrial inner membrane protein like 2)
- CEP89 (centrosomal protein 89)
- COL17A1 (collagen type XVII alpha 1 chain)
- SH2B2 (SH2B adaptor protein 2)
- LOXL2 (lysyl oxidase like 2)
- HYLS1 (HYLS1 centriolar and ciliogenesis associated)
- PPP1R15B (protein phosphatase 1 regulatory subunit 15B)
- NUDT1 (nudix hydrolase 1)
- NFE2L3 (NFE2 like bZIP transcription factor 3)
- PHLPP1 (PH domain and leucine rich repeat protein phosphatase 1)
- GOLGA4 (golgin A4)
- ITGB1BP1 (integrin subunit beta 1 binding protein 1)
- TPK1 (thiamin pyrophosphokinase 1)
- LYSMD2 (LysM domain containing 2)
- MNT (MAX network transcriptional repressor)
- GLUL (glutamate-ammonia ligase)
- SLC25A39 (solute carrier family 25 member 39)
- RASSF2 (Ras association domain family member 2)
- CYP1A1 (cytochrome P450 family 1 subfamily A member 1)
- SIAH2 (siah E3 ubiquitin protein ligase 2)
- SPATA13 (spermatogenesis associated 13)
- ADGRF1 (adhesion G protein-coupled receptor F1)
- LMCD1 (LIM and cysteine rich domains 1)
- PRRX2 (paired related homeobox 2)
- CCNI (cyclin I)
- TCIRG1 (T cell immune regulator 1, ATPase H+ transporting V0 subunit a3)
- DGCR2 (DiGeorge syndrome critical region gene 2)
- PLAUR (plasminogen activator, urokinase receptor)
- CUTA (cutA divalent cation tolerance homolog)
- SPATA33 (spermatogenesis associated 33)
- P4HA1 (prolyl 4-hydroxylase subunit alpha 1)
- SREBF2 (sterol regulatory element binding transcription factor 2)
- HDAC5 (histone deacetylase 5)
- PDK2 (pyruvate dehydrogenase kinase 2)
- SMAD3 (SMAD family member 3)
- E2F2 (E2F transcription factor 2)
- PTOV1 (PTOV1 extended AT-hook containing adaptor protein)
- HSF2 (heat shock transcription factor 2)
- ASAP3 (ArfGAP with SH3 domain, ankyrin repeat and PH domain 3)
- IQCB1 (IQ motif containing B1)
- SBSN (suprabasin)
- BBS1 (Bardet-Biedl syndrome 1)
- FAM171A2 (family with sequence similarity 171 member A2)
- MTBP (MDM2 binding protein)
- FBXO42 (F-box protein 42)
- MDM4 (MDM4 regulator of p53)
- DYNLT2B (dynein light chain Tctex-type 2B)
- MINDY4 (MINDY lysine 48 deubiquitinase 4)
- ATL1 (atlastin GTPase 1)
- TFPT (TCF3 fusion partner)
- DYNC2I2 (dynein 2 intermediate chain 2)
- MTRF1 (mitochondrial translation release factor 1)
- DONSON (DNA replication fork stabilization factor DONSON)
- SASH1 (SAM and SH3 domain containing 1)
- F8A1 (coagulation factor VIII associated 1)
- CFAP410 (cilia and flagella associated protein 410)
- CSNK1D (casein kinase 1 delta)
- MLLT6 (MLLT6, PHD finger containing)
- PTP4A2 (protein tyrosine phosphatase 4A2)
- FXN (frataxin)
- RFXAP (regulatory factor X associated protein)
- TIPE1 (TNF alpha induced protein 8 like 1)
- CIB1 (calcium and integrin binding 1)
- NDUFA3 (NADH:ubiquinone oxidoreductase subunit A3)
- RAD54L (RAD54 like)
- ZNF654 (zinc finger protein 654)
- PPM1H (protein phosphatase, Mg2+/Mn2+ dependent 1H)
- CHMP7 (charged multivesicular body protein 7)
- MTHFR (methylenetetrahydrofolate reductase)
- PLPP3 (phospholipid phosphatase 3)
- KLHL2 (kelch like family member 2)
- ZMYM6 (zinc finger MYM-type containing 6)
- SIPA1L2 (signal induced proliferation associated 1 like 2)
- RAD51B (RAD51 paralog B)
- NHSL1 (NHS like 1)
- CCDC14 (coiled-coil domain containing 14)
- ZKSCAN4 (zinc finger with KRAB and SCAN domains 4)
- MAFF (MAF bZIP transcription factor F)
- NAGS (N-acetylglutamate synthase)
- E4F1 (E4F transcription factor 1)
- N4BP2 (NEDD4 binding protein 2)
- DGKQ (diacylglycerol kinase theta)
- EEIG2 (EEIG family member 2)
- TRAIP (TRAF interacting protein)
- PDE4DIP (phosphodiesterase 4D interacting protein)
- SLC7A2 (solute carrier family 7 member 2)
- SINHCAF (SIN3-HDAC complex associated factor)
- BCDIN3D (BCDIN3 domain containing RNA methyltransferase)
- KLHL9 (kelch like family member 9)
- ENO1 (enolase 1)
- CCDC88A (coiled-coil and HOOK domain protein 88A)
- PATZ1 (POZ/BTB and AT hook containing zinc finger 1)
- RUNX3 (RUNX family transcription factor 3)
- CADPS2 (calcium dependent secretion activator 2)
- SLC12A8 (solute carrier family 12 member 8)

Low expression (100):
- SGSH (N-sulfoglucosamine sulfohydrolase)
- SIRT3 (sirtuin 3)
- ADIRF (adipogenesis regulatory factor)
- FBXL8 (F-box and leucine rich repeat protein 8)
- PHF1 (PHD finger protein 1)
- PRMT6 (protein arginine methyltransferase 6)
- NOL3 (nucleolar protein 3)
- CNNM1 (cyclin and CBS domain divalent metal cation transport mediator 1)
- ATXN1L (ataxin 1 like)
- TM7SF2 (transmembrane 7 superfamily member 2)
- MYH15 (myosin heavy chain 15)
- DAAM1 (dishevelled associated activator of morphogenesis 1)
- DIP2C (DIP2 acetate--CoA ligase C (putative))
- ARL6IP6 (ARF like GTPase 6 interacting protein 6)
- DBNL (drebrin like)
- PSMG4 (proteasome assembly chaperone 4)
- LRRC49 (leucine rich repeat containing 49)
- TMEM263 (transmembrane protein 263)
- ARAP2 (ArfGAP with RhoGAP domain, ankyrin repeat and PH domain 2)
- PLEKHM1 (pleckstrin homology and RUN domain containing M1)
- TRAPPC2 (trafficking protein particle complex subunit 2)
- ATP9A (ATPase phospholipid transporting 9A)
- NUCB2 (nucleobindin 2)
- ZNF460 (zinc finger protein 460)
- NKAPD1 (NKAP domain containing 1)
- BORA (BORA aurora kinase A activator)
- RAC3 (Rac family small GTPase 3)
- MIGA2 (mitoguardin 2)
- TANC2 (tetratricopeptide repeat, ankyrin repeat and coiled-coil containing 2)
- DGKD (diacylglycerol kinase delta)
- CENPO (centromere protein O)
- RGL3 (ral guanine nucleotide dissociation stimulator like 3)
- TMPO (thymopoietin)
- PLCD1 (phospholipase C delta 1)
- MT-CO1 (mitochondrially encoded cytochrome c oxidase I)
- LSM1 (LSM1 homolog, mRNA degradation associated)
- AASDH (aminoadipate-semialdehyde dehydrogenase)
- MEGF8 (multiple EGF like domains 8)
- TECPR1 (tectonin beta-propeller repeat containing 1)
- MZT2A (mitotic spindle organizing protein 2A)
- TMC4 (transmembrane channel like 4)
- MYCBP (MYC binding protein)
- ADCK1 (aarF domain containing kinase 1)
- IRF2 (interferon regulatory factor 2)
- NAAA (N-acylethanolamine acid amidase)
- ZNF410 (zinc finger protein 410)
- GDF15 (growth differentiation factor 15)
- GPATCH4 (G-patch domain containing 4 (gene/pseudogene))
- HMCN1 (hemicentin 1)
- IRF9 (interferon regulatory factor 9)
- OSTM1 (osteoclastogenesis associated transmembrane protein 1)
- EWSR1 (EWS RNA binding protein 1)
- TMEM179B (transmembrane protein 179B)
- TPM4 (tropomyosin 4)
- FLNB (filamin B)
- UBE2F (ubiquitin conjugating enzyme E2 F (putative))
- KCNN4 (potassium calcium-activated channel subfamily N member 4)
- ZRSR2 (zinc finger CCCH-type, RNA binding motif and serine/arginine rich 2)
- PCMTD2 (protein-L-isoaspartate (D-aspartate) O-methyltransferase domain containing 2)
- SPOPL (speckle type BTB/POZ protein like)
- NR1D2 (nuclear receptor subfamily 1 group D member 2)
- C2orf76 (chromosome 2 open reading frame 76)
- ADARB1 (adenosine deaminase RNA specific B1)
- TBC1D22B (TBC1 domain family member 22B)
- PSIP1 (PC4 and SRSF1 interacting protein 1)
- ABHD3 (abhydrolase domain containing 3, phospholipase)
- COL14A1 (collagen type XIV alpha 1 chain)
- POLR1G (RNA polymerase I subunit G)
- FKBP7 (FKBP prolyl isomerase 7)
- SRPX (sushi repeat containing protein X-linked)
- SPPL2A (signal peptide peptidase like 2A)
- C4orf33 (chromosome 4 open reading frame 33)
- DXO (decapping exoribonuclease)
- ZBTB7B (zinc finger and BTB domain containing 7B)
- VSIG10 (V-set and immunoglobulin domain containing 10)
- MT-ND1 (mitochondrially encoded NADH dehydrogenase 1)
- MT-ND4 (mitochondrially encoded NADH dehydrogenase 4)
- PCGF5 (polycomb group ring finger 5)
- ARHGEF4 (Rho guanine nucleotide exchange factor 4)
- MRPS18A (mitochondrial ribosomal protein S18A)
- S100A14 (S100 calcium binding protein A14)
- S100A6 (S100 calcium binding protein A6)
- FHIT (fragile histidine triad diadenosine triphosphatase)
- PTPN13 (protein tyrosine phosphatase non-receptor type 13)
- ABLIM3 (actin binding LIM protein family member 3)
- PIP4P2 (phosphatidylinositol-4,5-bisphosphate 4-phosphatase 2)
- PTRHD1 (peptidyl-tRNA hydrolase domain containing 1)
- TNFRSF6B (TNF receptor superfamily member 6b)
- FAM171A1 (family with sequence similarity 171 member A1)
- HEXIM2 (HEXIM P-TEFb complex subunit 2)
- EDEM2 (ER degradation enhancing alpha-mannosidase like protein 2)
- SERPINE1 (serpin family E member 1)
- CYB5R2 (cytochrome b5 reductase 2)
- TBC1D25 (TBC1 domain family member 25)
- B4GALT3 (beta-1,4-galactosyltransferase 3)
- IFI30 (IFI30 lysosomal thiol reductase)
- TK2 (thymidine kinase 2)
- H6PD (hexose-6-phosphate dehydrogenase/glucose 1-dehydrogenase)
- CROCC2 (ciliary rootlet coiled-coil, rootletin family member 2)
- EEPD1 (endonuclease/exonuclease/phosphatase family domain containing 1)

Link: https://pubchem.ncbi.nlm.nih.gov/compound/159603
